Perturbed factor: EZH2 (DataSet_03_327)
Organism: Homo sapiens
Source: KnockTF
Method: differential expression after knockdown or knockout of a transcription factor or cofactor; direction is not given

Most changed genes, in the source's order (500):
EZH2, NUF2, TTK, CDC20, PBK, ANLN, RRM2, NDC80, SPC25, DLGAP5, SHCBP1, CEP55, CCNA2, CCNB1, KIF14, KIF20A, TACC3, NEK2, KIF4A, PRC1, CENPK, MAD2L1, MND1, CDK1, NCAPG,
TPX2, BUB1B, CENPW, NUSAP1, NMU, KIF11, UBE2S, NME1, PTTG1, RACGAP1, RAD51AP1, HMMR, MCM3, KIF2C, CENPH, DEPDC1, PSRC1, SPAG5, DIO1, UBE2C, SACK1D, E2F8, CDCA3, CENPE, OR51E1,
TOP2A, PLEKHH1, KRTAP3-3, CKS2, DEPDC1B, RNASEH2A, VRK1, ABCG2, CDKN3, ZWILCH, BIRC5, FANCI, MELK, CDC6, PLK1, ASPM, RRM1, CCNE2, NCAPG2, KIF15, HJURP, WSB2, NCAPH, MCM7, CDCA8,
FOXM1, APOBEC3B, NUDT1, GINS1, KNTC1, TRIP13, CDCA2, SMC2, DTL, MCM2, DBF4, ZWINT, CKS1B, KPNA2, FEN1, ATAD2, CDCA5, GAS2L3, COL5A2, OIP5, H2AZ1, DHFR, DCK, RFC5, ARHGAP11A,
TMC4, PCNA, MCM10, ASF1B, KRT20, HAUS1, G2E3, ZNF367, CKAP2L, IER5, MCM5, SERP1, ESPL1, BRCA1, LAMP2, CBX1, FTO, RFC4, IMMP1L, KIF18A, CENPM, FIRRM, NCAPD2, ADRA2A, ARHGAP18,
PMAIP1, AURKB, LDHA, TXNIP, GGH, TK1, CDC25C, AURKA, ANP32E, CDC45, FIGNL1, PTTG3P, RAD51C, RPA3, CFAP20, H1-10, UBE2T, EXO1, TYMS, RAD21, C4orf46, GOLPH3L, SLC7A11, CHEK1, SNX10,
WDHD1, ATF1, ORC1, CENPF, H1-0, BRCA2, DEK, STIL, LAMC1, MNS1, DYNC2I2, RFC2, TMCO1, TDG, DDX18, MOV10, SLURP1, HMGB2, BAMBI, CNOT6, GMNN, BTN3A3, GLOD4, NEMP1, LYPLA1,
ERCC6L, ACP3, TIPIN, CDC7, CDC25A, MCM4, POLE2, NEDD1, ARL6IP1, CDCA7L, RFWD3, UHRF1, MTFP1, CENPA, E2F7, HELLS, TCF19, NUP35, BRIX1, NEDD8, ODC1, MDC1, ECT2, DNA2, RSPH1,
CKLF, FBXO5, TMPO, HMGB3P1, EMB, GTSE1, FAM111B, LRRTM1, ENO2, GPC6, ID1, ORC6, SMC4, KIFC1, ACYP1, RFC3, KIF22, DLAT, CCNG1, CYP39A1, BMP2, PFKFB3, HAUS3, ARHGEF26, TUBG1,
RECQL4, CDC25B, PIGR, WASF1, PPP1R14C, NEIL3, YEATS4, PRIM2, PLK4, IFIT1, PSMC6, CYP4F11, GALC, CETN3, API5, COLEC12, CCDC78, DDHD2, PLA2G2A, COL9A3, PA2G4, ARL4A, CDCA4, MALL, NCAPD3,
OSBPL11, GTF2H2B, MLLT11, ID2, CPOX, BCL9, NRG3, BUB1, RRAGA, ZMYM1, CENPL, MYBL2, RAD54B, ELOVL7, ILF2, SMC3, PAGE1, SKA2, RLN1, PDIK1L, MAPKAPK5, RANGAP1, BNIP2, HS6ST2, SNRPA1,
HRAS, PHF5A, TMEM87B, C2orf69, LOC730101, SACS, SASS6, SESN1, EXOSC8, BNIP3, ZNF165, PTH, CSTA, NUP85, CMPK2, RNF166, TROAP, DSN1, HAUS6, HMGB3, CKAP5, TAGLN2, BORCS7, MEST, PHGDH,
GZMH, BIK, NUP155, HMGN1, NDRG1, KIF20B, SLC29A1, ATP6V1G2, PIR, ACOT7, GAPDHS, NUP62CL, WDFY1, PSMC3, OGFRL1, TSTD1, BRIP1, PMEPA1, SPATA20, KBTBD2, POFUT4, USP1, DAZAP1, MMD, MKI67,
P3H3, BMX, SLC3A2, SKA3, IRX3, DLEU1, HACD2, FANCG, H2AX, VDAC3, ARL6, TMEM38B, PBX3, CEP78, ACTL6A, CTDSPL2, MZT1, POC1A, CTNNA2, MANEA, ANXA9, PRR11, DDX11, RPS27L, RSRC1,
MRPS7, AADAC, KIF23, SLC9A6, ZCCHC24, GPSM2, DIAPH3, CD274, ZBTB20, CCDC28A, VAV3, BCL2L12, SNRPA, SNRPB, PRPF4, TMOD3, SSRP1, XRCC3, CST1, SRXN1, MLEC, NUP107, PBLD, C5orf34, PARP2,
TTC19, ARFGEF3, REPS2, TIMM10, TOMM5, SUV39H2, TMX1, RCAN2, BOK, FBL, NEIL2, PCYOX1, TACR2, HK2, ZMAT2, LRRN1, LPCAT3, DNMT1, FN3KRP, MYBL1, THUMPD1, UQCC3, DNAAF5, GOLGA7, NKX3-1,
ZBTB2, DYNLT3, CEP76, LEPROTL1, TGM3, CRK, TMEM64, NINL, FAM20B, HAUS8, KLHL7, MYNN, PRELID1, PSIP1, SLC38A6, TMEM192, PSAT1, PNP, HMGB1, DTX3L, A1BG-AS1, PRR9, TOPBP1, RAMP1, PPIH,
TUBA1B, ACAT2, BRMS1L, NUDCD1, NIBAN1, RAD54L, ANXA2P3, HNRNPAB, FYCO1, SOAT1, TMEM106B, SUCLG2, AZIN1, INCENP, NASP, USP9Y, PSME4, CREB3L4, CSE1L, NIF3L1, ORAI3, LDHD, CYP4F22, ZNF700, STON1,
HPN, SHC2, ASAH2B, EPS8, CDT1, SERPINA4, NLK, EDEM3, LMX1A, LY96, LBR, PTTG1IP, NUDT15, CBX5, MLNR, COLCA1, WDR53, ITGB3BP, DHRS2, ULBP2, MTHFD2, CNGA1, UBE2K, GLUD1, STEAP2,
LIPI, NAPG, NUDT21, MAD2L2, APOLD1, AOC3, UBE2E3, RCC1, BLM, PRR15, NIPAL2, PSMD12, PRUNE2, KCNN2, PGR, TUBA1C, LYAR, TIMP1, LOC100129917, SUPT16H, PRIM1, MRPL13, FAM8A1, TOPORS, AFG2A
